# RXFP4 knockdown 96h A549

Organism: Homo sapiens
Source: Enrichr library L1000 Kinase and GPCR Perturbations
Set type: genes differentially expressed after knockdown, knockout, mutation or overexpression of the named gene
Resource: https://clue.io/

Up-regulated or higher (300):
ABCD1, ABCD2, ABO, ACAA1, ACOXL, ACTMAP, ADAMTSL4, ADGB, AFF3, AGBL2, AGT, AKAP11, ANP32A-IT1, APOBEC3G, APOC3, ARHGAP24, ATP8B3, ATRN, BCCIP, BLCAP, BMP3, BNIP3L, BPESC1, BPNT2, BTG4,
C13ORF41, C14orf93, C16orf95, C2CD2, C5AR2, CABP1, CCAR2, CCT6B, CCT8L2, CD2BP2, CD40, CDC14A, CDKL3, CDY1, CEP131, CEP290, CFAP68, CHD2, CIITA, CLCN2, CLCNKB, CNKSR2, CNOT6, CNR2, COL15A1,
COPS8, COQ7, COX4I1, CRISP2, CRYGB, CTDSPL, CTIF, CTSB, CYLC1, CYP4F2, CYP4F8, DALRD3, DCAF1, DCLK2, DCTN4, DERL1, DGLUCY, DNAJC28, DNASE1, DOP1A, DOT1L, DRD3, DUSP10, DUSP8, DYM,
EAPP, ECE1, EFNA2, ELAC2, ERCC5, ETV2, EXD3, EXOC7, FAH, FAM13C, FAM149B1, FAM215A, FASLG, FBXW10B, FBXW11, FER1L4, FOLH1B, FOXI1, GALK1, GALR2, GAPDHS, GCM1, GDAP1L1, GFPT1, GFRA2,
GHR, GLRX, GLT8D1, GPR135, GPR137, GPR162, GPR85, GRIK2, GRK4, GSC2, GTPBP1, H2AX, H2BC15, H4C6, H6PD, HCG4, HHIPL2, HLA-DRB4, HS2ST1, HSPA1L, IFT52, IL12RB1, ING2, ITIH2, IZUMO4,
JPH3, KATNA1, KCND1, KCNH6, KCNJ12, KCNK13, KDM5A, KIAA0087, KIF24, KLHL18, KRT36, KRTAP4-7, LAMTOR5, LDHAL6B, LETMD1, LIN37, LINC00339, LINC00837, LINC01711, LOC100287483, LOC100507619, LRP12, LTC4S, LY6G6E, LY75,
LYL1, LYRM1, MAB21L4, MAP2K5, MAP3K12, MAP3K2, MAPK11, MBTD1, MGAT2, MICOS10P1, MIR622, MMP20, MOK, MRPL41, MST1, MTRF1, MYCNOS, MZT2B, N4BP2L2, NAIP, NCK1, NDUFAF5, NFKB2, NPHP1, NRDE2,
NRIP2, NUP214, NXF2, NXPH4, OLAH, OMP, OR10H2, OR2F1, ORAI3, OSBP, OSBPL10, OSER1, PACRG, PADI4, PAN2, PBRM1, PCSK5, PCYT1B, PDE1C, PDE6C, PDS5B, PER1, PFDN6, PHF10, PIAS2,
PIP4K2B, PNISR, PP14571, PPM1E, PPP1R2, PPP4R4, PRKAR2A, PRM2, PRMT8, PSCA, PSG7, PTH, PTPRH, RAB3GAP1, RADX, RAP1GAP, RAPGEF2, RARB, RARS2, RASAL2, RBBP6, RBM12B-AS1, RBM38, RBM6, REEP1,
REM1, REPS1, RFC1, RFPL3S, RFX5, RNF103, RNF32, RPL13, RPL5, RPS6, RRN3P1, RSPH14, RXFP3, SAP30, SENP7, SETDB1, SIGLEC8, SLC18A3, SLC24A1, SLC38A7, SMAD5-AS1, SOCS7, SOX14, SOX30, SPICE1,
STX2, TAS2R9, TBC1D5, TEF, TEP1, TEX12, TEX2, TEX41, TIGD6, TK2, TLL2, TMEM53, TMEM74B, TOB2, TRIM58, TRPC6, TSGA10, TTC9, TTLL5, TTTY2, TWSG1, TXNIP, TXNRD3, UAP1, UBXN1,
ULBP1, USPL1, VARS1, VENTXP1, VILL, WDR46, WDTC1, XPNPEP1, XYLB, YTHDC1, ZBBX, ZBTB1, ZBTB14, ZBTB33, ZCWPW1, ZFYVE9, ZNF132, ZNF205-AS1, ZNF224, ZNF23, ZNF254, ZNF41, ZNF471, ZNF80, ZNF821

Down-regulated or lower (300):
TFAP4, ZNF197, PLK4, BRD7P3, PDCL, YWHAH-AS1, ZNF629, CFAP70, NTSR2, KIFAP3, ITGB8, MAPKAP1, FSTL4, CEP15, GLE1, NPY2R, NECTIN1, GP1BA, NUP62, ROS1, PEA15, HIVEP1, PAGR1, UBXN2B, JPT2,
TOP3A, GPR25, ANTXR1, LILRB1, C14ORF56, TACC1, MOS, PRDM16, KAZALD1, PYCR3, ATP12A, TNIP3, BAIAP2, ZNF639, PRAMEF11, GAB2, DUSP13B, MPP2, ZC3H7B, FURIN, GP5, RABL3, TNNT2, OCLM, SPACA1,
C2orf42, CCDC82, GYPE, PKNOX1, TRAC, OR7A17, PTCRA, TP53AIP1, AKAP6, GGTLC2, HSD17B8, CLCN6, TCF12, POLG, L2HGDH, KRT38, ZNF484, ASTE1, GREM2, ACTL7A, GABRR2, NARS1, HTR1E, FAM66D, FXYD6,
POLDIP2, SUZ12, HCRTR1, ADAM18, PHLDA1, HOXC13, MCF2, GEMIN7, SLC25A42, ZNF783, KCNC4, NMT1, IDUA, SDHC, STIP1, PSPN, ALOXE3, KPNA1, LMO1, IKZF2, ERC2-IT1, SLC8B1, DUS4L, PYGO1, HOXD9,
OR7C1, OR1F2P, TEAD4, FANCC, ZFP64, LUC7L2, ADGRE3, UNC45A, UBE2D2, AMIGO2, SLC5A7, ATXN7L1, ASMT, TUSC3, LIG3, LOC157627, EED, RPL35, HTR1D, CD6, RUNX2, WDHD1, HSPB1, OR5I1, ATF6B,
ADAM20, PHF2, REG1CP, CPS1-IT1, TADA2A, TRAF1, BRAF, MYOD1, NMNAT2, ID2B, DDX19A, CD2, SIRPB1, AUNIP, NAA80, RAD54L, MIS18A, KIR3DX1, NMRK2, PRRC2B, MKRN3, ZNF282, PAK1, GRTP1, SCGB2A1,
MSN, DLX6, SMAD9, RBM17, GNAI1, PCSK6, ATF7, STUB1, ATMIN, CACNG5, HPS4, EEF1AKMT2, TBX4, CDKL2, CYTH1, KRT84, LIN7C, NPPB, SH3BP2, KLHL29, KIF5C, POLR2A, IGHG1, TRPM3, TNFRSF17,
ALDH6A1, CD96, ULK4, PRKCD, PDE3A, BBS7, HMG20A, RABL6, LSM5, CDK9, HS3ST3B1, NCS1, SLC44A1, KIR3DL3, PLEKHM1, DNAJC16, MTMR8, TMEM184B, MDN1, IPO9, OR52A1, PRPS1L1, PIM2, ZNF142, ANKS1B,
OPRL1, KCNK7, S100G, STAT3, WNT8B, ICE1, TMEM238L, CRCP, PECR, KRT19P2, RGN, SP4, TNFRSF25, CAPN15, FAM162A, FAM53B, LOXL2, EDAR, ADM, C5orf22, ARHGEF12, SH2D1A, SSTR1, HTR6, STXBP6,
EXOSC2, LOC100508797, SMAD6, CEP192, SLC6A6, NR5A2, CPT2, RHO, GPR107, DERA, TINAGL1, PHLDB1, ZNF669, RGSL1, IL18R1, CASP8AP2, TMPRSS5, CTNND2, SLC16A8, IGLV6-57, PPRC1, IFNAR2, CCIN, NUP188, EEF2KMT,
GRHL2, NEUROD4, LILRA1, AAK1, STAT5B, CLDN14, PPP1R26, KANK1, NCKIPSD, OR10C1, WAS, CDX4, LOC100130331, ZAP70, SMCHD1, CRLF3, TEFM, ADAM5, GZMB, PGLYRP4, SLC39A9, LOC730227, KRT35, AGPAT2, HYDIN,
PRMT2IP, IFIT5, FOXO4, ASIP, MBL1P, FBXW2, IAPP, GTF3C4, MAPRE2, UQCR10, NTRK3, TFB1M, PDE11A, AIMP2, GORASP1, MAP3K19, BMAL1, HEMK2, BTN1A1, PUM3, LOC400084, HUS1, LOC100129648, ZSCAN12, ZNF3
